Organism: Homo sapiens
Source: Enrichr library LINCS L1000 Chem Pert
Set type: genes differentially expressed after treatment with a drug or compound
Resource: https://clue.io/

Up-regulated or higher (50):
- AAK1 (AP2 associated kinase 1)
- AGK (acylglycerol kinase)
- APRT (adenine phosphoribosyltransferase)
- ATP2A3 (ATPase sarcoplasmic/endoplasmic reticulum Ca2+ transporting 3)
- ATP6V0A1 (ATPase H+ transporting V0 subunit a1)
- BRD3OS (BRD3 opposite strand)
- BTF3P11 (basic transcription factor 3 pseudogene 11)
- C1orf116 (chromosome 1 open reading frame 116)
- C5 (complement C5)
- CACNG5 (calcium voltage-gated channel auxiliary subunit gamma 5)
- CAPN10 (calpain 10)
- CCND2 (cyclin D2)
- CD44 (CD44 molecule (IN blood group))
- COPS7B (COP9 signalosome subunit 7B)
- COPS8 (COP9 signalosome subunit 8)
- CUL5 (cullin 5)
- CYP51A1 (cytochrome P450 family 51 subfamily A member 1)
- DKFZP434A062 (uncharacterized LOC26102)
- DNAJC16 (DnaJ heat shock protein family (Hsp40) member C16)
- EDNRB (endothelin receptor type B)
- GNPDA1 (glucosamine-6-phosphate deaminase 1)
- H2BC4 (H2B clustered histone 4)
- HOMER2 (homer scaffold protein 2)
- HSPA1L (heat shock protein family A (Hsp70) member 1 like)
- HUNK (hormonally up-regulated Neu-associated kinase)
- IFNGR1 (interferon gamma receptor 1)
- IGFBP1 (insulin like growth factor binding protein 1)
- IGFBP3 (insulin like growth factor binding protein 3)
- ITGB3 (integrin subunit beta 3)
- LHX1 (LIM homeobox 1)
- NOS3 (nitric oxide synthase 3)
- NPM1 (nucleophosmin 1)
- NR0B1 (nuclear receptor subfamily 0 group B member 1)
- NR0B2 (nuclear receptor subfamily 0 group B member 2)
- ODR4 (odr-4 GPCR localization factor homolog)
- P4HA2 (prolyl 4-hydroxylase subunit alpha 2)
- PIGF (phosphatidylinositol glycan anchor biosynthesis class F)
- PNP (purine nucleoside phosphorylase)
- PTGES (prostaglandin E synthase)
- PTPN21 (protein tyrosine phosphatase non-receptor type 21)
- RAD50 (RAD50 double strand break repair protein)
- RETSAT (retinol saturase)
- SZRD1 (SUZ RNA binding domain containing 1)
- TAF1A (TATA-box binding protein associated factor, RNA polymerase I subunit A)
- TANC2 (tetratricopeptide repeat, ankyrin repeat and coiled-coil containing 2)
- TOX4 (TOX high mobility group box family member 4)
- ZNF821 (zinc finger protein 821)
- ZNF83 (zinc finger protein 83)
- ZNF862 (zinc finger protein 862)
- ZNF91 (zinc finger protein 91)

Down-regulated or lower (24):
AQP8, ARFRP1, ATG3, ATP6V0C, BHLHE41, BMP3, CMKLR1, CYP2C9, DHRS7, EIF2B3, EPHA3, FAM149B1, FAM53B, GINS2, GOLPH3, IPO13, LRRC15, MAMLD1, NRAS, NRF1, RAB11FIP2, SLC27A3, TSPAN3, ZSCAN12

Set: CPC019 HCC515 6H-BRD-K38340366-10.0
